Organism: Homo sapiens
Source: CM4AI KOLF21J CRISPRi Gene Perturbation Atlas, Harmonizome

Up-regulated genes (178):
VWA3A, LNPK, CAMK2B, KIF21B, DPRX, OXT, MUSK, CYLC1, ENTPD8, LRRC72, IRGM, DEFB107B, IL33, PLA2G4D, CHRD, TGFA, SENP1, ASB15, HPGDS, CCDC27, CEP131, GPR85, EME2, HES3, BRINP3,
GBP3, UROC1, LOC124906892, PI15, PLA2G2C, GABRD, BBS7, ANKRD53, MSH4, PRB4, CCN5, PMM2, WNT11, CLRN2, RGSL1, GFOD1, RSPO3, OR9Q1, C1orf146, ZNF648, SLC46A2, NONO, YRDC, FRMPD1, TRMT11,
COL15A1, MYO1A, HTR2A, DMRTC1, TRMT5, GRXCR1, GPX7, TMEM8B, HTR6, LRRC43, NOTCH2NLB, SGPP2, LHX5, OCLN, MAPK11, KRT17, TMEM273, C1QTNF9B, FGFBP1, SLC12A1, PTK6, GGACT, CYP26B1, TRIM10, MYPOP,
ZNF644, VRK2, VSIG10L2, SLC25A37, GFAP, RPA3, MMP20, NAPSA, KLHL30, AIFM3, KCNU1, SCML1, C2orf72, PSMC4, OR56B4, ADPRS, TMEM215, TMEM71, TREX2, TMEM156, MR1, FAIM2, MLC1, GPR150, NFILZ,
ZNF703, LANCL3, LTBP2, CA5A, IMPG1, GBE1, PMCH, SERPINB3, DNAJC7, PTGDS, MIS18BP1, CCL27, DDX43, SMIM35, ERVW-1, RNF133, CFAP45, TSPAN8, HNF4A, OR10G3, ZNF678, IL17F, TM4SF1, NXPE1, P2RY2,
SYNRG, WFDC2, SLC17A3, HSP90AA1, NPFFR1, GNRHR, GALNT15, ZBED6, LIPJ, APOC2, ZNF556, ATG13, MYO1G, PCDHA7, DNALI1, XKR3, PRPH, PTGFR, IL17REL, GLUD2, SCG2, CSNK2A3, RBP4, SLC36A2, YY2,
MACIR, EDN2, MROH2B, SVOP, KCNK7, RNF17, XCL1, MGMT, MMP1, PKIB, PRR22, NRBP2, INCA1, CD19, SHISA8, KIAA1210, GGT6, ADAMTS12, SAMD11, TBX3, CHAT, TFEC, CT55, OLR1, HCRTR1,
GLI2, RHAG, HLA-DOA

Silenced gene: ZNF33A
